# Tolrestat

Organism: Homo sapiens
Source: Enrichr library LINCS L1000 Chem Pert Consensus Sigs
Set type: genes differentially expressed after treatment with a drug or compound
Resource: https://maayanlab.cloud/sigcom-lincs/#/Download

Up-regulated or higher (248):
ABCC5, ACADVL, ACOT9, ADAM10, ADAMTS5, ADM, AGAP1, AIMP1, ALAS1, AMOTL2, ANK2, ARHGEF10, B4GALT5, BHMT2, C2CD5, CACNA1A, CAPN2, CCL20, CCL4, CCN2, CCND2, CD44, CDC20, CDO1, CDR2L,
CEMIP2, CHI3L1, CHI3L2, CHIC2, CITED2, CKB, CLU, COG2, COL5A1, COL6A1, COL6A2, COX7A1, CP, CPB1, CPD, CPSF1, CRABP1, CRABP2, CRIP1, CRK, CRTAM, CRYAB, CTNNAL1, CX3CL1, CXCL13,
CYB561, CYP24A1, DBI, DBN1, DCBLD2, DCHS1, DCX, DDR2, DEFB1, DHX15, DIPK1A, DKK1, DPP6, DRC9, DYNC1H1, EDN1, EEF1D, EHF, EIF3D, ELAC2, ELF3, EPB41L4B, EREG, EXOC7, EXPH5,
EXT1, F5, FBN2, FBXO11, FCGBP, FERMT1, FGA, FGB, FGFR1, FGG, FJX1, FLNC, FOXF1, FXYD6, G0S2, GABRP, GASK1B, GBP1, GOLM1, GPD1L, GPRC5B, GPX1, GRB14, GRP, GSE1,
GTF2I, HDAC4, HEATR1, HES1, HMGN5, HNRNPD, HP, HSPA1A, HSPA2, ID1, ID2, IFRD2, IGFBP1, IL13RA2, INPP1, ITGAM, JAG1, JMJD6, KCNK1, KCNK3, KLF2, KLF4, KLF7, LMAN1, LMO2,
LOX, LTF, MAPK9, MAPKAPK5, MARCKS, MELK, MFAP5, MLXIP, MMP12, MMP7, MMP8, MPPED2, MPZL1, MRPS31, MSX1, MTA1, MTHFD1, MXRA7, MYBPC1, MYH10, NADK, NAV2, NCK1, NCOA3, NDUFS8,
NDUFV1, NEFM, NES, NKG7, NPDC1, NRN1, NSD2, NSG1, NUP85, NUSAP1, ORM1, OXTR, P2RX5, PALLD, PBX1, PCOLCE2, PCP4, PDE4B, PDGFD, PDLIM3, PEG10, PENK, PFN2, PGBD5, PGGHG,
PLAC8, POU4F1, PROM1, PRPF8, PSCA, PSMD2, PTPRD, PTX3, PUF60, RAP1GAP2, RBM6, RBPJ, REEP1, RHOA, RPRD1A, RRAGA, RUFY2, S100A2, S100A4, SCARB2, SCNN1A, SCRIB, SDC1, SIRT3, SLC12A7,
SLC2A6, SLC5A6, SLC75A1, SLC7A1, SLC7A11, SLIT2, SMAD6, SMAD7, SMTN, SNCA, SORBS3, SPATA20, SPG7, SRD5A1, SS18, STUB1, SYNDIG1, SYNM, SYT17, TENT4A, TFAP2C, TGFB1I1, TIMM22, TMEM176B, TMSB15A,
TMX2, TNFAIP2, TNFAIP6, TNFRSF9, TPM2, TRIP6, TSEN2, TSKU, TSPO, TTC38, UBA6, UCHL1, UCP2, VAMP1, VPS28, WDR7, WT1, XPO7, YBX3, ZBTB38, ZFPM2, ZIC1, ZNF586

Down-regulated or lower (241):
ABCG1 ACAN ACE2 ACSL1 ADA ADAMTS1 ADGRF5 ADGRG1 ADIRF AGR2 AKAP12 AKR1C1 AKR1C2 AKR1C3 ALCAM ALOX15B ANKMY2 ANPEP APOD ARHGAP15 ARHGAP32 ASNS AUTS2 BBS4 BMP4
BNIP3L BST2 BZW2 CCL2 CCNB1IP1 CCNG1 CD1C CD36 CD37 CD48 CD52 CFD CFH CLTB COCH COL14A1 COL15A1 COL4A5 COL9A3 COXFA4L2 CPA3 CREG1 CSRP1 CST3 CSTA
CTSD CTSH CXCL5 CXCR4 CYB5A CYP4B1 DACH1 DDIT4 DENND1B DEPTOR DHRS2 DHRS7 DHX40 DMTF1 DPM1 DPP4 DUSP11 DUSP4 DYNLT3 EAPP EDEM1 EFCAB11 EIF2S2 ELK3 ELOVL2
ERAP2 ERBB4 EVI2A F2RL1 FABP6 FAM3C FCER1A FGFR3 FGGY FIS1 FKBP8 FRY FUCA1 GALC GATM GFOD1 GNA15 GSTT1 HCLS1 HEBP2 HK2 HLA-B HMGA1 HMGCS1 HOXA10
HOXD1 HPGD HSPA8 IARS2 IFI16 IFI27 IFI6 IFIT1 IGF1 IGFBP6 IGSF1 IL13RA1 IQGAP1 ISG15 ISG20 JCHAIN JUP KRT18 KRT6A KRT8 LAPTM4B LCP1 LGALS3 LGR5 LMCD1
LMO3 LPIN1 LPXN LRIF1 LRRN3 LSM5 LSP1 LSR LXN LYZ MAF MALL MAP7 MATN2 MBOAT7 MCOLN1 MCUR1 MFSD1 MGP MX1 MYD88 MYH11 NCF2 NEDD9 NELL2
NMRK1 NPTX2 NR1H2 NRGN NT5E ODC1 OFD1 P3H2 PBXIP1 PDCD4 PDGFC PDZK1 PECR PELI1 PEX11A PFDN4 PHYH PKM PLCB1 PLK2 PMP22 POLG2 PPP1R3C PPP2R3C PPP3CA
PRPF4 PTK2B PTPRN2 QSOX1 R3HDM4 RAD23B REEP5 RGS10 RHOBTB3 RIPOR2 RNASE6 RNF128 RPS6KA2 RTCA RTN2 S100A10 S1PR4 SCFD1 SCGB1D2 SCUBE2 SDC2 SELL SELPLG SERP1 SERPINF1
SH3GLB2 SHTN1 SLC1A5 SLC30A1 SLC39A8 SMAD3 SNX7 SPATS2L SPINT2 SPRED2 SPTSSA SSBP2 STAP2 STK26 STK39 STXBP2 TAC1 TAGLN2 TCFL5 TENT5A TFPI TGFBI THBS1 THBS2 TIAM1
TMED3 TMEM14B TPD52L1 TPSAB1 TPSB2 TRIB3 TSPAN13 TUBB6 UGT2A3 UTP18 VAMP8 VDAC1 WIPF1 WIPF2 WLS ZNHIT3
